Organism: Homo sapiens
Source: Enrichr library LINCS L1000 Chem Pert
Set type: genes differentially expressed after treatment with a drug or compound
Resource: https://clue.io/

Up-regulated or higher (141):
- A4GALT (alpha 1,4-galactosyltransferase (P1PK blood group))
- ABHD4 (abhydrolase domain containing 4, N-acyl phospholipase B)
- ACP1 (acid phosphatase 1)
- ACP2 (acid phosphatase 2, lysosomal)
- ACTN2 (actinin alpha 2)
- AGGF1 (angiogenic factor with G-patch and FHA domains 1)
- AKR1C2 (aldo-keto reductase family 1 member C2)
- ALDH9A1 (aldehyde dehydrogenase 9 family member A1)
- ALDOA (aldolase, fructose-bisphosphate A)
- ANGPT2 (angiopoietin 2)
- ANP32A (acidic nuclear phosphoprotein 32 family member A)
- ANPEP (alanyl aminopeptidase, membrane)
- ANXA2P1 (annexin A2 pseudogene 1)
- ANXA2P2 (annexin A2 pseudogene 2)
- APAF1 (apoptotic peptidase activating factor 1)
- APEH (acylaminoacyl-peptide hydrolase)
- ARHGEF3 (Rho guanine nucleotide exchange factor 3)
- ASCC1 (activating signal cointegrator 1 complex subunit 1)
- ASRGL1 (asparaginase and isoaspartyl peptidase 1)
- ATP11B (ATPase phospholipid transporting 11B (putative))
- ATP6V0E1 (ATPase H+ transporting V0 subunit e1)
- BTF3P11 (basic transcription factor 3 pseudogene 11)
- C11ORF48
- C5 (complement C5)
- CACNA1D (calcium voltage-gated channel subunit alpha1 D)
- CAPN10 (calpain 10)
- CAPRIN1 (cell cycle associated protein 1)
- CAV2 (caveolin 2)
- CAV3 (caveolin 3)
- CBLL1 (Cbl proto-oncogene like 1)
- CBX3 (chromobox 3)
- CCDC86 (coiled-coil domain containing 86)
- CCKAR (cholecystokinin A receptor)
- CCL25 (C-C motif chemokine ligand 25)
- CCNA2 (cyclin A2)
- CDH15 (cadherin 15)
- CDH3 (cadherin 3)
- CDHR1 (cadherin related family member 1)
- CDK4 (cyclin dependent kinase 4)
- CEP76 (centrosomal protein 76)
- CFH (complement factor H)
- CHRNA9 (cholinergic receptor nicotinic alpha 9 subunit)
- CLEC1B (C-type lectin domain family 1 member B)
- CNTN1 (contactin 1)
- COL1A1 (collagen type I alpha 1 chain)
- COPS7A (COP9 signalosome subunit 7A)
- CORT (cortistatin)
- CPD (carboxypeptidase D)
- CRBN (cereblon)
- CRTAP (cartilage associated protein)
- CYP2R1 (cytochrome P450 family 2 subfamily R member 1)
- CZIB (CXXC motif containing zinc binding protein)
- DAPK1 (death associated protein kinase 1)
- DCAF10 (DDB1 and CUL4 associated factor 10)
- DDX31 (DEAD-box helicase 31)
- DENND2D (DENN domain containing 2D)
- DNMT3L (DNA methyltransferase 3 like)
- DPM2 (dolichyl-phosphate mannosyltransferase subunit 2, regulatory)
- DSTNP2 (DSTN pseudogene 2)
- EDEM3 (ER degradation enhancing alpha-mannosidase like protein 3)
- EEF1D (eukaryotic translation elongation factor 1 delta)
- EEF1E1 (eukaryotic translation elongation factor 1 epsilon 1)
- ENTPD1 (ectonucleoside triphosphate diphosphohydrolase 1)
- EPN2 (epsin 2)
- EPOR (erythropoietin receptor)
- ERLIN1 (ER lipid raft associated 1)
- ETV2 (ETS variant transcription factor 2)
- EZH1 (enhancer of zeste 1 polycomb repressive complex 2 subunit)
- FAAP100 (FA core complex associated protein 100)
- FAM53C (family with sequence similarity 53 member C)
- FCGR2A (Fc gamma receptor IIa)
- FGA (fibrinogen alpha chain)
- FOXE1 (forkhead box E1)
- FRS3 (fibroblast growth factor receptor substrate 3)
- FSCN1 (fascin actin-bundling protein 1)
- GADD45A (growth arrest and DNA damage inducible alpha)
- GCFC2 (GC-rich sequence DNA-binding factor 2)
- GJA9 (gap junction protein alpha 9)
- GPR12 (G protein-coupled receptor 12)
- GRM7 (glutamate metabotropic receptor 7)
- GTSE1 (G2 and S-phase expressed 1)
- GUCY1B1 (guanylate cyclase 1 soluble subunit beta 1)
- HAUS5 (HAUS augmin like complex subunit 5)
- HBEGF (heparin binding EGF like growth factor)
- HEBP1 (heme binding protein 1)
- HEY1 (hes related family bHLH transcription factor with YRPW motif 1)
- HFE (homeostatic iron regulator)
- HHEX (hematopoietically expressed homeobox)
- HIGD1B (HIG1 hypoxia inducible domain family member 1B)
- HIGD2A (HIG1 hypoxia inducible domain family member 2A)
- HINT1 (histidine triad nucleotide binding protein 1)
- HLA-C (major histocompatibility complex, class I, C)
- HLF (HLF transcription factor, PAR bZIP family member)
- HLTF (helicase like transcription factor)
- HMX1 (H6 family homeobox 1)
- HNF4G (hepatocyte nuclear factor 4 gamma)
- HTR5A (5-hydroxytryptamine receptor 5A)
- IAPP (islet amyloid polypeptide)
- IARS1 (isoleucyl-tRNA synthetase 1)
- IDUA (alpha-L-iduronidase)
- INF2 (inverted formin 2)
- INTS9 (integrator complex subunit 9)
- JPT1 (Jupiter microtubule associated homolog 1)
- KDM4B (lysine demethylase 4B)
- LMO4 (LIM domain only 4)
- LOX (lysyl oxidase)
- LOXL1 (lysyl oxidase like 1)
- LSM14A (LSM14A mRNA processing body assembly factor)
- MAMLD1 (mastermind like domain containing 1)
- MARS1 (methionyl-tRNA synthetase 1)
- MPIG6B (megakaryocyte and platelet inhibitory receptor G6b)
- NOSIP (nitric oxide synthase interacting protein)
- NOTCH1 (notch receptor 1)
- NPC1 (NPC intracellular cholesterol transporter 1)
- PAX4 (paired box 4)
- PKP3 (plakophilin 3)
- PLCE1 (phospholipase C epsilon 1)
- PNLIPRP2 (pancreatic lipase related protein 2 (gene/pseudogene))
- POLD4 (DNA polymerase delta 4, accessory subunit)
- POLE2 (DNA polymerase epsilon 2, accessory subunit)
- PPARG (peroxisome proliferator activated receptor gamma)
- PPP2R5D (protein phosphatase 2 regulatory subunit B'delta)
- PRKAG2 (protein kinase AMP-activated non-catalytic subunit gamma 2)
- RALBP1 (ralA binding protein 1)
- RPA2 (replication protein A2)
- SDHAF3 (succinate dehydrogenase complex assembly factor 3)
- SSBP2 (single stranded DNA binding protein 2)
- STK10 (serine/threonine kinase 10)
- SYK (spleen associated tyrosine kinase)
- TAX1BP1 (Tax1 binding protein 1)
- TBC1D1 (TBC1 domain family member 1)
- THAP11 (THAP domain containing 11)
- TKFC (triokinase and FMN cyclase)
- TMEM39B (transmembrane protein 39B)
- TNFRSF11B (TNF receptor superfamily member 11b)
- TRIM13 (tripartite motif containing 13)
- TRMO (tRNA methyltransferase O)
- UBQLN2 (ubiquilin 2)
- VWA7 (von Willebrand factor A domain containing 7)
- ZNF787 (zinc finger protein 787)
- ZNHIT3 (zinc finger HIT-type containing 3)

Down-regulated or lower (252):
CABP1, DNAJA2, AHCYL2, CADM4, CLPP, EED, ADGRA2, ABCC6, FLAD1, BMAL1, IKBKE, KNOP1, AOAH, COL10A1, GRK3, ACTR5, ADAM5, ZC2HC1C, COL18A1, BTD, ACOT13, POP4, GTF2E2, GK, PPP1R13B,
GABRG2, SKIC2, ADRB2, ETV5, HBS1L, EXOG, ALDH6A1, CAPNS1, APOA1, AP4S1, ADCY1, ASB1, BCL6, RPL39L, C19orf53, PTPRC, SPAG7, IL1R1, ADAMTS9, ANKRD2, COPE, EML3, LAMA3, FKBP14, RAI14,
ADCY2, AKR1C1, ADCK2, ZNF83, BAD, ELK4, CCNH, HLA-DMA, H2AC4, ATF5, FXYD3, ACTB, EHMT1, DEGS1, APPBP2, EIF4EBP1, APAF1, EIF5A, TMEM97, GPX7, ABHD5, COL4A6, FERMT2, CAPRIN1, ARHGEF10,
DBN1, TIMM17B, CIAO3, DPY19L2P2, AKTIP, CDC16, API5, HESX1, LRRC41, ARHGAP33, SACK1E, ADAM3A, LSR, YKT6, CLN3, PUF60, MEF2C, ALAD, COX5B, FMO2, CACNA1I, ANXA3, CENPA, ARHGEF40, CRK,
CDC42EP3, HNRNPC, PCMT1, GTPBP4, H2AC6, RASA1, ARL1, ARMCX5, PRKACA, STAT5B, ATP6V1D, HROB, ZNF862, COL5A1, CD47, DCAKD, DLX4, COMMD8, ACO2, ALX3, CBLB, ADAMTS7, FGF18, ARAP3, CETP,
ACOT7, FH, GNB3, CREBBP, CLDN9, ABCF2, CNOT4, GMIP, AURKA, DDX27, ASB8, CDH2, FRAT2, LINC01565, CHST3, CHRNA4, CDKL5, PSME2, CLSTN1, DOT1L, COL11A1, HAMP, CLEC5A, FGFR2, CRYAB,
ABCC8, GAS7, CDH18, DNAJC1, OXCT1, PPWD1, BCLAF1, CD164, CYP2C9, AMH, HPCA, ADGRB3, CCL5, ARMC8, CLEC7A, BTN3A1, AMD1, PTK2, BBS7, H2BC5, ESRRA, ARHGAP26, CALU, DSP, LAGE3,
GRIN1, SHC1, ARHGAP35, RPN1, HOXC4, GATA3, CALR, HMGCS1, CASKIN2, EGFR, FRAT1, TMEM267, ZNF821, GUCY1A2, CES3, CRB1, TRAM2, PIGB, HBB, EID1, CD84, JMJD6, PAFAH1B3, GTF2A1, ABCD1,
ANKHD1, CPNE6, FOLH1, ANKLE2, APRT, COL16A1, COMT, DUSP7, C2CD2, GNG5, CACNG1, CD55, ADGRE3, CHD9, RRN3, DAXX, RETREG2, XBP1, FAM13A, CDC14A, PCM1, H2AC8, SATB1, WIPF2, FUBP1,
NOLC1, ISL1, AGGF1, ATP8B4, BABAM2, ATP2C1, GML, ATP5MJ, PIP4K2B, ETF1, DNPH1, CMAHP, CASP10, RAB27A, DUSP3, GFI1B, CLCNKB, GMPR2, CYP1A1, ACTA1, DICER1, IL1B, EMX1, IL16, CRYBB1,
HAT1, ASTN1

Gene set: CPC003 HCC515 24H-cgp 71683 hydrochloride-10.0
